Organism: Homo sapiens
Source: Enrichr library LINCS L1000 Chem Pert Consensus Sigs
Set type: genes differentially expressed after treatment with a drug or compound
Resource: https://maayanlab.cloud/sigcom-lincs/#/Download

Up-regulated or higher (247):
AASDHPPT, ABHD10, ACOX2, ACSL1, ADAM19, ADORA2B, AGPAT5, AK4, AKAP1, AKAP11, ALCAM, ALDH1A1, ALDH1A3, ALDH1B1, ALDOB, AMD1, AP1S1, ASAP1, ATF1, ATG3, ATP6V1D, BBOX1, BEX1, BTBD1, CALD1,
CAPZA2, CASP2, CAST, CBFB, CBX3, CBX6, CCDC47, CCR1, CCR2, CD58, CD93, CDC42EP3, CDCA4, CFI, CHSY1, COL18A1, COQ9, CPOX, CRABP2, CRK, CRYBG1, CST1, CTSZ, CXADR, CXCL10,
CXCL11, CXCL14, CXCL9, CYCS, CYP4A11, DCPH1, DDT, DIO1, DKK1, DPEP1, DPYD, DRAM1, EFR3A, EHD4, EIF2S3, EIF3J, EIF5A, ELK3, EMX2, EPCAM, EPHB2, ERGIC2, ERH, ESR1, ESRP2,
ETV4, EXOSC4, F2R, FAM120A, FAM3C, FBP1, FGL2, FILIP1L, FJX1, FKBP5, FZD2, GAD1, GALNT11, GALNT6, GATM, GDF15, GGCT, GLTP, GPNMB, GSTO1, HLA-DQA1, HLA-DQB1, HOXA10, HOXB6, HOXB7,
HSD11B2, IDH2, IFI16, IFIT1, IFIT5, IFITM3, IFRD2, IMP3, ISG20L2, ISL1, KANK1, KCNN4, KCTD12, KIF20A, KIF23, KRR1, KRT18, LAMB1, LARP4, LAT2, LGALS1, LGR5, LMO2, LY6E, MDFIC,
MECOM, MELK, MET, MGLL, MGP, MMP12, MPZL2, MRPL15, MRPL3, MRPL34, MRPS7, MTERF3, MTUS1, MVP, MX1, MYD88, MYOF, NDUFAB1, NETO2, NFE2L3, NIP7, NME4, NOL8, NOP16, NR2F6,
NT5E, NUAK1, NUDT4, NUTF2, OAS2, OAS3, OSBPL3, PAH, PCP4, PDP1, PHLDA1, PITX1, PLEKHA1, PLEKHA5, PLN, PLXNA2, PMM2, PODXL, PPM1H, PPP1R3C, PROM1, PRRX1, PSMD5, PTGIS, PUS7,
PWP1, RAB25, RAMP1, RAPGEF3, RARRES1, RBP1, RBX1, REG1A, REG1B, REG3A, REPIN1, REXO2, RFC2, RGS4, RGS5, RHOBTB3, RNASE6, RNF43, RRS1, RSAD2, S100A10, SAMHD1, SCG2, SERPINA5, SERPINF1,
SGK1, SINHCAF, SLC17A3, SLIRP, SMAD3, SMAGP, SMS, SNAPC3, SNRPE, SNX10, SORD, SPRY1, SPRY2, SRSF1, SSX2IP, STC1, SYT1, TACSTD2, TASOR, TBK1, TCTA, TDP1, TESC, TEX10, TGFBR2,
TGM2, THAP11, THBS1, TIMM13, TIMM17A, TM9SF3, TMEM176B, TMOD1, TMOD3, TMPO, TNFSF10, TRIB2, TRIM22, TRMT11, TSEN2, TUBB6, UBE2G2, UCHL5, UQCR11, WWC1, ZDHHC6, ZMAT3

Down-regulated or lower (249):
ACOT7 ADA ADRB2 AGT AGTR1 AHCYL2 AKR1B10 AKR1C1 AKR1C2 ALDOC ALOX5 ALOX5AP ANKRD36 ANXA6 ARG1 ARHGAP25 ARHGEF40 ARHGEF6 ARMCX3 ARMCX6 ASNS ASS1 ATF3 ATF4 ATP8B1
AZU1 BANK1 BMP2 BMP5 BPGM C3 CAPN3 CCL20 CCN2 CCN3 CCNG2 CD55 CDC20 CDK11A CDK2AP2 CDK7 CHAC1 CHI3L2 CLC CLEC11A CLEC3B CLGN CLU COCH CPA3
CRISPLD2 CRYAB CSF3R CTH CTSG CX3CR1 CXCL1 CXCL13 CXCL3 CXCL5 CXCL8 DAAM2 DCT DDIT3 DDIT4 DEFA4 DHCR24 DHCR7 DHRS9 DLK1 DNAJB1 DNAJB2 EDEM1 EFHC1 ELANE
ENPP1 EPX FAM117A FBN2 FBXO11 FCGBP FDFT1 FEZ1 FKBP9 FRZB FST FTH1 G6PD GAS6 GLA GPM6B GSTA4 GSTM3 GTF2B GULP1 HAL HAT1 HBD HMGCS1 HMOX1
HS3ST2 HSPA1A HSPA6 ID1 IDI1 IER5 IFNGR1 IFRD1 IL6R IL7R IMPA2 INAVA INHBA INSIG1 IRS2 ITGA3 ITGAV ITM2A JAG1 KCNS3 KCTD5 KDELR3 KIF1B KLF10 KLF5
KLHL21 KRT17 LAPTM4B LCK LGMN LTF LUZP1 MAGEA3 MAGED1 MAGED2 MATN2 MLC1 MPO MS4A3 MTMR2 MYL9 NAMPT NDRG3 NDUFV1 NFIL3 NOTCH2NLA NPC1 NPIPB3 NR0B1 NR4A3
NTS NXF1 OGA OLFML2A OSBPL1A OSER1 PADI2 PBXIP1 PCDH17 PCNA PDE4D PELI2 PER1 PFKFB3 PGD PHF1 PHGDH PIK3CD PIP PKP1 PLAUR PLCXD1 PLP1 POU4F1 PPARD
PPBP PRG2 PRKCZ PRSS21 PRTN3 PTBP2 PUF60 QKI RAB11FIP1 RELB RETN RGS16 RNASE2 RORA RPS4Y1 RSRP1 RTN3 S100P SCG5 SCGB2A2 SELENOP SF3B2 SKAP2 SLC1A4 SLC25A14
SLC26A3 SLC3A2 SLC7A11 SLPI SMYD3 SNX7 SOX10 SQSTM1 SST STC2 STIP1 STUB1 SULT1A1 SULT1A2 SUSD5 TALDO1 TARP TBCE TCF7 TENT5A TIMP3 TMEM100 TMEM135 TMEM164 TMEM255A
TNFAIP3 TNFAIP6 TPSAB1 TPSB2 TREM1 TRMT5 TSC22D3 TSPAN15 TSPAN7 TXNIP UBR4 VAMP1 VAT1 VEGFA VWA5A WSB1 ZC3H12A ZNF117 ZNF266 ZNF331 ZNF423 ZNF43 ZNF586 ZNF91

Set: VUF-5681
